Set: LJP005 A549 24H-barasertib-10
Species: Homo sapiens
Database: Enrichr library LINCS L1000 Chem Pert
Set type: genes differentially expressed after treatment with a drug or compound
Resource: https://clue.io/

Up-regulated or higher (43):
- AKR1C1 (aldo-keto reductase family 1 member C1)
- AKR1C2 (aldo-keto reductase family 1 member C2)
- ALCAM (activated leukocyte cell adhesion molecule)
- AMIGO2 (adhesion molecule with Ig like domain 2)
- ANXA4 (annexin A4)
- BTG1 (BTG anti-proliferation factor 1)
- BTG2 (BTG anti-proliferation factor 2)
- CCNG1 (cyclin G1)
- CDKN1A (cyclin dependent kinase inhibitor 1A)
- CITED2 (Cbp/p300 interacting transactivator with ED-rich tail 2)
- CLGN (calmegin)
- DRAM1 (DNA damage regulated autophagy modulator 1)
- FABP4 (fatty acid binding protein 4)
- FAS (Fas cell surface death receptor)
- FOSB (FosB proto-oncogene, AP-1 transcription factor subunit)
- GPNMB (glycoprotein nmb)
- GSN (gelsolin)
- GSTT1 (glutathione S-transferase theta 1)
- HSPB8 (heat shock protein family B (small) member 8)
- IL6R (interleukin 6 receptor)
- LBH (LBH regulator of Wnt signaling pathway)
- LYRM1 (LYR motif containing 1)
- MAGED2 (MAGE family member D2)
- MT1H (metallothionein 1H)
- MT1X (metallothionein 1X)
- MYOF (myoferlin)
- NQO1 (NAD(P)H quinone dehydrogenase 1)
- NUPR1 (nuclear protein 1, transcriptional regulator)
- OXTR (oxytocin receptor)
- PAIP1 (poly(A) binding protein interacting protein 1)
- RFNG (RFNG O-fucosylpeptide 3-beta-N-acetylglucosaminyltransferase)
- RFX5 (regulatory factor X5)
- RPS27L (ribosomal protein S27 like)
- SESN1 (sestrin 1)
- SFN (stratifin)
- SORL1 (sortilin related receptor 1)
- SPATA20 (spermatogenesis associated 20)
- SRSF6 (serine and arginine rich splicing factor 6)
- TENT5A (terminal nucleotidyltransferase 5A)
- TNFAIP8 (TNF alpha induced protein 8)
- TNFRSF10B (TNF receptor superfamily member 10b)
- TPM2 (tropomyosin 2)
- ZMAT3 (zinc finger matrin-type 3)

Down-regulated or lower (50):
CD14, HAT1, PRDX2, CXCL12, DENND2D, FGFR3, F3, TMSB15A, LTF, GALNT3, NELL2, S100A8, AGR2, ATP11B, RAD23B, ATAD2, AEBP1, RRM2, CDC25A, BGN, MMP12, HBB, DCK, CSRP2, GAL,
POLE2, LEF1, USP6NL, LCN2, NPTX2, CBR3, S100P, COL3A1, EXT1, DCN, KIF14, ANO3, DSCC1, GATM, CDH3, MAPK13, CXCL14, ARHGDIB, CALML3, S100A9, S100A12, SPINK1, GREM1, S100A7, SLC29A1
